LJP006 HEPG2 24H-GDC-0941-0.37
Homo sapiens, Enrichr library LINCS L1000 Chem Pert

Set type: genes differentially expressed after treatment with a drug or compound
Resource: https://clue.io/

Up-regulated or higher (58):
ABAT, ADO, AGTR1, ALDH1A2, AQP9, ARID5B, BASP1, BCL6, CASP10, CCND2, CD44, CDKN1C, CEBPZ, CHN1, COL11A1, COL4A5, CSTA, CX3CR1, CYB561, CYP1B1, CYP2B7P, DCN, DNAJC12, EGR2, EPB41L3,
GATA3, GREB1, IFITM1, IGFBP2, IL6, IRS2, KYNU, LCN2, LGALS1, LGALS8, MAOA, MLPH, MYH10, PIP, PLAT, PLAU, PNMA8A, PTGDS, QPCT, RAMP1, SATB1, SEMA3C, SEMA5A, SERINC5, SIDT2,
SLC2A10, SORD, ST3GAL5, TBC1D9B, TBX3, TGM2, TNFSF10, VCAN

Down-regulated or lower (32):
BEX1 BTG3 CA12 CA2 CD59 CDC45 COL1A2 COL3A1 CXCL10 CXCL11 CXCL9 CXCR4 DSC2 DSP DUSP1 FOXD1 IGHM IMPA2 KRT8 LYZ ODC1 PDGFC PLOD2 POSTN RBP4
SCGB2A1 SERPINB5 SERPINE1 SERPING1 SLC6A8 SNX7 STAT1
